# CPC006 COV644 6H-phorbol-12-myristate-13-acetate (pma)-10.0

Organism: Homo sapiens
Source: Enrichr library LINCS L1000 Chem Pert
Set type: genes differentially expressed after treatment with a drug or compound
Resource: https://clue.io/

Up-regulated or higher (112):
- ABCA4 (ATP binding cassette subfamily A member 4)
- ABCA5 (ATP binding cassette subfamily A member 5)
- ACSBG1 (acyl-CoA synthetase bubblegum family member 1)
- ACSF2 (acyl-CoA synthetase family member 2)
- ACTL7B (actin like 7B)
- ACTL8 (actin like 8)
- ADM (adrenomedullin)
- AGO2 (argonaute RISC catalytic component 2)
- AKR1B1 (aldo-keto reductase family 1 member B)
- AP1M2 (adaptor related protein complex 1 subunit mu 2)
- APEH (acylaminoacyl-peptide hydrolase)
- APOE (apolipoprotein E)
- AQP1 (aquaporin 1 (Colton blood group))
- ARHGAP28 (Rho GTPase activating protein 28)
- ARHGAP35 (Rho GTPase activating protein 35)
- ARPC2 (actin related protein 2/3 complex subunit 2)
- ASIC2 (acid sensing ion channel subunit 2)
- ASMT (acetylserotonin O-methyltransferase)
- ATG9A (autophagy related 9A)
- ATP11A (ATPase phospholipid transporting 11A)
- ATP1A1 (ATPase Na+/K+ transporting subunit alpha 1)
- ATP2C1 (ATPase secretory pathway Ca2+ transporting 1)
- ATP5F1D (ATP synthase F1 subunit delta)
- ATRX (ATRX chromatin remodeler)
- ATXN10 (ataxin 10)
- AURKA (aurora kinase A)
- BAMBI (BMP and activin membrane bound inhibitor)
- BCL2 (BCL2 apoptosis regulator)
- BCL2L10 (BCL2 like 10)
- BHLHE40 (basic helix-loop-helix family member e40)
- BIRC2 (baculoviral IAP repeat containing 2)
- BLVRB (biliverdin reductase B)
- BZW1 (basic leucine zipper and W2 domains 1)
- C1orf35 (chromosome 1 open reading frame 35)
- C5 (complement C5)
- CAMK1G (calcium/calmodulin dependent protein kinase IG)
- CARMIL1 (capping protein regulator and myosin 1 linker 1)
- CCDC106 (coiled-coil domain containing 106)
- CCL5 (C-C motif chemokine ligand 5)
- CCND1 (cyclin D1)
- CCR9 (C-C motif chemokine receptor 9)
- CDC40 (cell division cycle 40)
- CDX1 (caudal type homeobox 1)
- CEP72 (centrosomal protein 72)
- CEP83 (centrosomal protein 83)
- CHMP1B (charged multivesicular body protein 1B)
- CHMP6 (charged multivesicular body protein 6)
- CLDN7 (claudin 7)
- CNPY2 (canopy FGF signaling regulator 2)
- CPN2 (carboxypeptidase N subunit 2)
- CRABP2 (cellular retinoic acid binding protein 2)
- CREB3L1 (cAMP responsive element binding protein 3 like 1)
- CRHR1 (corticotropin releasing hormone receptor 1)
- CSNK1A1 (casein kinase 1 alpha 1)
- CTBP2 (C-terminal binding protein 2)
- DBP (D-box binding PAR bZIP transcription factor)
- DDIT4 (DNA damage inducible transcript 4)
- DIPK2B (divergent protein kinase domain 2B)
- DKK3 (dickkopf Wnt signaling pathway inhibitor 3)
- DLEC1 (DLEC1 cilia and flagella associated protein)
- DNAL4 (dynein axonemal light chain 4)
- DYSF (dysferlin)
- EBF2 (EBF transcription factor 2)
- EFR3A (EFR3 homolog A)
- EGF (epidermal growth factor)
- EHMT1 (euchromatic histone lysine methyltransferase 1)
- EMC7 (ER membrane protein complex subunit 7)
- EN1 (engrailed homeobox 1)
- EPB41L2 (erythrocyte membrane protein band 4.1 like 2)
- F11R (F11 receptor)
- FAM149B1 (family with sequence similarity 149 member B1)
- FAM153A (family with sequence similarity 153 member A)
- FDFT1 (farnesyl-diphosphate farnesyltransferase 1)
- FTSJ1 (FtsJ RNA 2'-O-methyltransferase 1)
- GINS4 (GINS complex subunit 4)
- GNAS (GNAS complex locus)
- GTF2H3 (general transcription factor IIH subunit 3)
- HEBP1 (heme binding protein 1)
- HEMK1 (HemK methyltransferase 1, mitochondrial release factors N(5)-glutamine)
- HKDC1 (hexokinase domain containing 1)
- HLF (HLF transcription factor, PAR bZIP family member)
- HLTF (helicase like transcription factor)
- HNRNPA3 (heterogeneous nuclear ribonucleoprotein A3)
- HNRNPAB (heterogeneous nuclear ribonucleoprotein A/B)
- HOXA1 (homeobox A1)
- HSD17B11 (hydroxysteroid 17-beta dehydrogenase 11)
- HSPG2 (heparan sulfate proteoglycan 2)
- ILK (integrin linked kinase)
- IPO9 (importin 9)
- ITCH (itchy E3 ubiquitin protein ligase)
- JPT2 (Jupiter microtubule associated homolog 2)
- KIF2C (kinesin family member 2C)
- MCM3 (minichromosome maintenance complex component 3)
- MCTP1 (multiple C2 and transmembrane domain containing 1)
- MRPL11 (mitochondrial ribosomal protein L11)
- NALF1 (NALCN channel auxiliary factor 1)
- NFATC3 (nuclear factor of activated T cells 3)
- NOS3 (nitric oxide synthase 3)
- NUP62 (nucleoporin 62)
- PGRMC1 (progesterone receptor membrane component 1)
- PHKB (phosphorylase kinase regulatory subunit beta)
- PPIL2 (peptidylprolyl isomerase like 2)
- PRKAG2 (protein kinase AMP-activated non-catalytic subunit gamma 2)
- RAC2 (Rac family small GTPase 2)
- RAD51C (RAD51 paralog C)
- SH3BP5 (SH3 domain binding protein 5)
- SNX6 (sorting nexin 6)
- SPDL1 (spindle apparatus coiled-coil protein 1)
- SYK (spleen associated tyrosine kinase)
- TBXA2R (thromboxane A2 receptor)
- URI1 (URI1 prefoldin like chaperone)
- YJU2 (YJU2 splicing factor homolog)

Down-regulated or lower (87):
CYTH2, CD27, NCK2, ATP9A, ATP6V1C1, BTF3, ACTL7A, CCNL2, GABRA6, NRIP3, ULK2, FASTKD1, CCNC, LPCAT4, MIIP, BLTP1, GUSBP11, IFT74, MRPL24, BIN3, CALY, DNAJB5, ATP6V0E1, CASQ2, OR10J1,
CYP2E1, ALPG, GUCY1B2, GCM2, TOR1A, MELK, PREPL, BLMH, CHML, GUCY1B1, COLQ, TWF2, NPAS1, ERG28, TRIM13, EXT1, ANK1, CRB1, CCHCR1, PRMT8, GJB5, PCBD1, ITGB5, CTNND1, ASS1,
CDC14B, CD81, CAPN9, REX1BD, AICDA, CD7, RPL39L, TNNT1, BTF3P11, AJAP1, NRTN, ABAT, PRR14L, DHRS2, GALE, GJB3, NR2E1, CRYZ, LPAR2, FZD9, TMEM8B, L1CAM, CCL22, FYN, LIMK2,
GAL, GUF1, DDX19A, CYP1A2, BLOC1S1, ATP13A1, CD4, NRP1, NRIP2, PRB1, KRT31, NR4A3
